U0126 GSE48652 mcf7:271
Homo sapiens, Enrichr library MCF7 Perturbations from GEO

Study: GSE48652
Set type: genes differentially expressed in MCF7 cells after a perturbation
Resource: http://www.ncbi.nlm.nih.gov/geo/

Up-regulated or higher (310):
ABCA2, ACTB, ADCY1, AGR2, AGRN, ALCAM, ALDOA, ANP32B, ANXA2, AP1S1, AP2S1, APEX1, APMAP, APOD, ATP5F1A, ATP5F1C, ATP5PB, ATP5PD, ATP6V0E1, ATP6V1D, ATP6V1G1, ATRAID, BCAP31, BEX3, BLOC1S1,
BRI3, BSG, BTF3, BUD31, C12orf57, CA2, CALM1, CAP1, CAV1, CD81, CDC25B, CDC42BPB, CDH1, CDIPT, CELSR2, CHCHD2, CIRBP, CITED4, CKAP4, CLDN7, CLIC1, CLIC3, CLPTM1, COX4I1, COX5A,
COX5B, COX6A1, COX7A2L, COX7C, COX8A, COXFA4, CRIP2, CST3, CTSA, CTSD, CUTA, CYBA, CYP1B1, DAD1, DAZAP2, DBI, DDT, DDX24, DHRS7, DKK1, DPM1, DSTN, DUSP19, DYNLL1, DYNLT1,
EDF1, EEF1A1, EEF1D, EEF1G, EFHD1, EIF3G, EIF3H, EIF4A3, EMC3, EPCAM, ERAP2, ERGIC3, ERP29, ESYT2, ETFA, FAM234A, FAU, FBP1, FIS1, FLJ43681, FLNB, FTL, GABARAPL2, GATA3, GDF15,
GNAI2, GNS, GPX4, GRINA, GRN, GSTK1, GTF2A2, GUSB, H1-10, H2AC18, H2AC19, H2AJ, H2BC21, HACD3, HINT1, HLA-E, HSP90AB1, HSPA1A, HSPA1B, HSPA8, IARS2, IFITM2, IFITM3, IFT38, IGBP1,
IGFBP4, IGFBP5, ILF2, IMMT, INO80E, ISG15, ITGAV, ITM2B, JTB, KDELR2, KIFC2, KPNA6, KRT19, KRT8, LAIR1, LAMP1, LAMP2, LAMTOR4, LAPTM4B, LDOC1, LITAF, LOC100128288, LOC644936, LRPAP1, LRRFIP1,
LSM3, LXN, LY6E, MAFB, MANF, MBOAT7, MBTPS1, MDH1, MGP, MMADHC, MRFAP1, MRPS24, MT1A, MT2A, MTA1, MTCH1, MUC1, MYH9, MYL12A, MYL12B, MYL6, NDUFA13, NDUFAB1, NDUFB2, NDUFB7,
NDUFC1, NDUFS4, NDUFS5, NDUFV2, NFE2L1, NHP2, NME1-NME2, PACS1, PGD, PHPT1, POLR2A, PPA1, PPDPF, PPM1D, PPT1, PRDX4, PRDX5, PRPF3, PRPF8, PSMA5, PSMB5, PSMD14, PSMD6, PSMD7, PSME1,
PSME2, PTMS, PTPRF, RAB5IF, RAD23A, RAN, RBM42, RNA18S5, RNASEK, RNASET2, RPA3, RPL10A, RPL13AP20, RPL13AP5, RPL17, RPL19, RPL21, RPL22, RPL26, RPL27, RPL27A, RPL36, RPL41, RPLP0, RPLP1,
RPS10, RPS11, RPS2, RPS26, RPS27A, RPS29, RPS3, RPS5, RPS9, RPSA, RRP7BP, RTL8C, RXRA, S100P, SARAF, SDC4, SEC11A, SEC16A, SET, SFN, SFT2D1, SIVA1, SLC25A3, SLC25A5, SLC35B1,
SLC39A6, SLC75A1, SLIRP, SNHG7, SOCS2, SPCS1, SQSTM1, SSBP1, STARD10, STARD7, STOM, STUB1, SURF1, SURF4, TACSTD2, TAGLN2, TBC1D9, TBCA, TBX2, TCEAL4, TECR, TFF1, THEM6, TKT, TM7SF2,
TM9SF2, TMBIM4, TMBIM6, TMED10, TMED10P1, TMED3, TMEM109, TMEM147, TMEM219, TMEM54, TMEM59, TMSB4X, TOMM7, TOP2B, TPD52L1, TRAPPC4, TRIM28, TRIM37, TSEN34, TSG101, TSPYL1, TUFM, TXNIP, UCP2, ULK1,
UQCRFS1, UQCRQ, VDAC1, WBP2, XBP1, XPNPEP3, YPEL3, ZDHHC7, ZFAS1, ZMAT3

Down-regulated or lower (290):
CDAN1, H4C3, RNA28S5, CCND1, SNHG6, NAA20, EEF1A2, ATP5PF, BMP7, CRABP2, CCNI, SERPINA3, SGSM2, DAPP1, TCEAL3, RAB10, IRX3, VDAC3, RPSAP9, HNRNPD, MYB, RPL7L1, INIP, SYTL2, GNB1,
PRDX6, RPS14, RPS15A, PPP4C, PSMB3, ACTG1, RPS20, RANGAP1, PPP6C, SLC25A39, SLC25A51, ENO1, AHCYL1, GLUD1, LDHA, STOML2, MCM6, ATIC, RAB5B, LRRC37BP1, YBX3, SHCBP1, DNAJB11, SRSF6, GAPDH,
GTF3A, OGA, BASP1, SDHAF2, BCYRN1, TRMT112, RN7SL1, AOC4P, GNL2, TMEM256, SNX3, PSMC5, CDC37, ANXA2P2, RPL5, TMEM183BP, IL10, NUCKS1, SUZ12, TMEM258, QARS, HMGCS1, LOC613037, INPP4B, DMC1,
PPP2R5E, HSPA9, SLC29A2, ST6GALNAC2, PNPT1, BLZF1, DARS1, S100A6, ARPC5, KANSL3, HIGD2A, PSMB1, ORC6, EIF2S3, TNFRSF21, RBM22, CFAP418, ATF4, PSAP, FBL, AIRE, CDK2AP1, GLRX5, GPD1L, ALKBH5,
PTPN1, TFF3, EIF3E, NBDY, UBAP2L, WDR59, ZDHHC8, DYNC1LI2, RPL31, CAPZA2, KPNB1, LSM2, VEZF1, SHMT2, H3P6, EVL, RPL35, EIF4A1, BNIP3, CUEDC1, H3-3A, SF3B4, COPB1, LILRB1, RAMP2-AS1,
RAB11A, MRGBP, GDI2, LILRB3, SMIM14, GINS2, EIF1, BUB3, TCAF1, UQCRBP1, ZNF486, HMG20B, RPS4X, SRSF1, PPP1CC, OAZ1, PIK3R2, AGO2, EIF4B, GOLGA6L6, SPINT2, NPEPL1, SLC16A12, MIF, REEP5,
H3-3B, TIMP1, GSPT1, S100A10, EEF2, GABPB2, MGME1, NME1, PCNT, ZNF430, KHDRBS1, LOC729603, LYRM1, TOMM6, MCM8, COX6C, ZNF876P, CALM3, RAB7A, TUBA1A, HSPH1, RPS8, PDE4C, GNAS, HSP90B1,
NBPF9, C21orf58, RPL14, EPN1, HPRT1, CAP2, EZR, ATF5, TMA7, FAM177A1, SNHG5, SUMO3, SEPTIN9, CDK7, CFL1, SPTSSB, CERS2, FKTN, YWHAZ, PRR14, ATP5MF, GLTP, SLC44A4, RALB, ROCK2,
SRRM2, RPL23, BTG1, EGR1, UBE2M, MED20, FOXA1, TXN, AHR, RPL4, AURKAIP1, AKR1D1, STRA13, CCDC6, RCC2, SNRPG, RPS6KB1, HDDC2, BRD2, VAMP8, LAMA5, ZNF738, RPS19, PDCD7, TRA2B,
RPL18, MRFAP1L1, NDUFA1, RBM14, NT5C2, PRXL2A, EIF4A2, NDUFS8, ZFP36, CDK4, RSL24D1, TOMM40, VMP1, CEBPB, FNBP4, DHCR7, SLC38A2, SRRM1, RPS25, UGDH, NDUFB5, RPL3, NELFCD, HNRNPA2B1, RPS27,
TPT1, IL18, FARSB, RPL38, PABPC4, PFN1, RPS18, ALPP, CARM1, TRRAP, CADM1, FOS, PSMC1, KLHDC3, S100A11, PCBP2, BTBD2, TUBA1C, CMC2, RASSF7, RPL18A, PPIAL4A, FOXC1, CHLSN, OCIAD1,
NOP53, USP49, PIEZO1, EMD, PCBP1, XPO1, RPL9, SRRT, RPLP2, C2orf69, HMGCR, NDUFB8, MAP3K1, ZNF674, TPD52L2
